# Diphenhydramine_NCI-H460

Organism: Homo sapiens
Source: Harmonizome dataset Tahoe Therapeutics Tahoe 100M Perturbation Atlas
Set type: drug perturbation
Association: gene-drug perturbation associations by differential expression of gene following drug perturbation
Measurement: gene expression by RNA-seq

Diphenhydramine perturbation in NCI-H460 cell line (Tahoe Therapeutics)

Increased expression (100):
- HSP90B1 (heat shock protein 90 beta family member 1)
- IGFBP3 (insulin like growth factor binding protein 3)
- FTH1 (ferritin heavy chain 1)
- FN1 (fibronectin 1)
- NAMPT (nicotinamide phosphoribosyltransferase)
- HSP90AB1 (heat shock protein 90 alpha family class B member 1)
- HSPD1 (heat shock protein family D (Hsp60) member 1)
- HSP90AA1 (heat shock protein 90 alpha family class A member 1)
- PGK1 (phosphoglycerate kinase 1)
- CANX (calnexin)
- GBE1 (1,4-alpha-glucan branching enzyme 1)
- NPM1 (nucleophosmin 1)
- EFNA5 (ephrin A5)
- SPTBN1 (spectrin beta, non-erythrocytic 1)
- PTMA (prothymosin alpha)
- ERRFI1 (ERBB receptor feedback inhibitor 1)
- ESYT2 (extended synaptotagmin 2)
- EEF2 (eukaryotic translation elongation factor 2)
- PSD3 (pleckstrin and Sec7 domain containing 3)
- MYOF (myoferlin)
- PM20D1 (peptidase M20 domain containing 1)
- B2M (beta-2-microglobulin)
- PDE4D (phosphodiesterase 4D)
- COL5A2 (collagen type V alpha 2 chain)
- CENPF (centromere protein F)
- FAM13A (family with sequence similarity 13 member A)
- RPS2 (ribosomal protein S2)
- RGS2 (regulator of G protein signaling 2)
- BNIP3 (BCL2 interacting protein 3)
- MKI67 (marker of proliferation Ki-67)
- ENO1 (enolase 1)
- PJA2 (praja ring finger ubiquitin ligase 2)
- DDIT4 (DNA damage inducible transcript 4)
- BZW1 (basic leucine zipper and W2 domains 1)
- ANXA1 (annexin A1)
- TMSB4X (thymosin beta 4 X-linked)
- SFTPA2 (surfactant protein A2)
- IFIT3 (interferon induced protein with tetratricopeptide repeats 3)
- KTN1 (kinectin 1)
- SLC2A13 (solute carrier family 2 member 13)
- HNRNPA1 (heterogeneous nuclear ribonucleoprotein A1)
- LDHA (lactate dehydrogenase A)
- DYNC1H1 (dynein cytoplasmic 1 heavy chain 1)
- TMX4 (thioredoxin related transmembrane protein 4)
- PCBP2 (poly(rC) binding protein 2)
- TOP2A (DNA topoisomerase II alpha)
- TNFAIP3 (TNF alpha induced protein 3)
- PDGFA (platelet derived growth factor subunit A)
- NUCKS1 (nuclear casein kinase and cyclin dependent kinase substrate 1)
- INHBA (inhibin subunit beta A)
- RPL26 (ribosomal protein L26)
- RACK1 (receptor for activated C kinase 1)
- SERPINB2 (serpin family B member 2)
- NRCAM (neuronal cell adhesion molecule)
- RPS6 (ribosomal protein S6)
- SERPINE2 (serpin family E member 2)
- TPI1 (triosephosphate isomerase 1)
- PRELID2 (PRELI domain containing 2)
- RPS3 (ribosomal protein S3)
- SLC2A3 (solute carrier family 2 member 3)
- CUL4B (cullin 4B)
- EIF1 (eukaryotic translation initiation factor 1)
- MGAT5 (alpha-1,6-mannosylglycoprotein 6-beta-N-acetylglucosaminyltransferase)
- TNFRSF19 (TNF receptor superfamily member 19)
- CTSL (cathepsin L)
- DNAJC5 (DnaJ heat shock protein family (Hsp40) member C5)
- CALM1 (calmodulin 1)
- SRRM2 (serine/arginine repetitive matrix 2)
- LIMCH1 (LIM and calponin homology domains 1)
- IFIT2 (interferon induced protein with tetratricopeptide repeats 2)
- SET (SET nuclear proto-oncogene)
- MXI1 (MAX interactor 1, dimerization protein)
- BDNF (brain derived neurotrophic factor)
- TPM3 (tropomyosin 3)
- RPL37A (ribosomal protein L37a)
- RRBP1 (ribosome binding protein 1)
- VIM (vimentin)
- STC1 (stanniocalcin 1)
- SLF1 (SMC5/6 complex localization factor 1)
- DGKD (diacylglycerol kinase delta)
- RPS12 (ribosomal protein S12)
- KMT2C (lysine methyltransferase 2C)
- BASP1 (brain abundant membrane attached signal protein 1)
- OASL (2'-5'-oligoadenylate synthetase like)
- FTL (ferritin light chain)
- PPFIBP1 (PPFIB scaffold protein 1)
- RAI1 (retinoic acid induced 1)
- MTR (5-methyltetrahydrofolate-homocysteine methyltransferase)
- NQO1 (NAD(P)H quinone dehydrogenase 1)
- BRWD3 (bromodomain and WD repeat domain containing 3)
- GRAMD1B (GRAM domain containing 1B)
- TPR (translocated promoter region, nuclear basket protein)
- P4HA1 (prolyl 4-hydroxylase subunit alpha 1)
- CALR (calreticulin)
- RPL11 (ribosomal protein L11)
- CHD1L (chromodomain helicase DNA binding protein 1 like)
- EPRS1 (glutamyl-prolyl-tRNA synthetase 1)
- ZNF292 (zinc finger protein 292)
- PRRC2C (proline rich coiled-coil 2C)
- ARRDC3 (arrestin domain containing 3)

Decreased expression (100):
GAPDH, GDA, CD55, PDLIM5, KYNU, SRGAP1, SLC7A11, VCL, HERC4, ADGRD1, PITPNC1, SAMD4A, PLCB1, COL4A5, ATP2B1, ZSWIM6, EXT1, UBC, NT5C2, SMAD2, ABL2, SLC38A2, FMNL2, NPAS2, NTN4,
SPOCK1, TM4SF1, HSPA5, JMJD1C, CDH13, ENAH, ASH1L, GNB1, PHLDB2, CNOT1, DST, AUTS2, MKLN1, SMYD3, INTS6, RTN1, FNDC3B, VMP1, NABP1, SLC7A2, PDE3A, AGAP1, SOD2, PTEN, ARIH1,
DOCK5, TFPI, RHEB, FNDC3A, SMURF2, ADAMTS6, DCBLD2, FOXK1, RABGEF1, ATAD1, LRPPRC, TSC22D2, CYP1B1, ZNF644, RTN4, MYPN, ZEB2, ATXN1, AOPEP, NUFIP2, PTK2, BMERB1, RAB31, STEAP1B, SRPK2,
RAP1B, CMSS1, RAB7A, AKAP13, DOCK4, RASAL2, PHLDA1, IARS1, ANKRD17, USP53, ACTN4, MAP3K20, RAB10, TUSC3, CUX1, ATP2A2, PRRC2B, GLCCI1, BMP6, USP3, MCL1, ZNF207, ZCCHC7, RAB1A, PUM2
